# Cardiolipin Membrane Docking Ribosomes GSE148178 1

Organism: Mus musculus
Source: Enrichr library RNAseq Automatic GEO Signatures Mouse
Set type: genes differentially expressed between conditions of a GEO RNA-seq study

Up-regulated or higher (250):
2610008E11Rik, Abcc5, Abcd2, Acaa2, Acp6, Actn3, Adam19, Adamts5, Adamtsl5, Adgra2, Adprh, Aff3, Ago1, Ahnak2, Aifm2, Amfr, Ankrd24, Ankrd55, Ap2a2, Apba1, Apobec1, Appl2, Aqp5, Arhgef19, Arl4d,
Arvcf, Astn2, Atg14, B3glct, Bicc1, Bin3, Bmper, Bpifc, Brf1, Ca13, Cd151, Cd34, Cd47, Cdh1, Cerk, Ces2g, Cfap69, Chrdl1, Clcf1, Clec2d, Clk3, Clstn1, Cnrip1, Cpt1a, Ctnna1,
Ctso, Cyp2d22, Dact1, Dagla, Dclk1, Ddhd1, Ddr1, Dennd2a, Dlk1, Dnajb6, Dock7, Egr1, Egr2, Egr3, Eif5a2, Epb41l4b, Ephb3, Erbb3, Etfa, Ezh1, Fam13c, Fbxo6, Fbxo7, Fech, Foxf1,
Fuca2, Furin, Fyn, Garem1, Ggta1, Ghr, Glt8d2, Gm21988, Gm31663, Gpc1, Gpr137b, Grcc10, Gstm6, H1f0, Hdac11, Heg1, Hip1r, Hivep2, Htr2a, Ikbkg, Il17rd, Il6st, Invs, Itga2b, Itga6,
Itgb8, Itpk1, Jak1, Jcad, Jun, Kcnab2, Kcnh5, Kctd1, Kdm2b, Kdm6b, Kdm7a, Kif1b, Mpp1, Kifbp, Kitl, Klf13, Klf4, Klf9, Klhl24, L3mbtl3, Lamb3, Lfng, Lgals4, Lrig2, Lxn,
Fez1, Mageb2, Magi3, Man2a1, Man2a2, Map6, Ebf3, Mat2b, Metrnl, Mgmt, Mical1, Mknk2, Mlh3, Mmp14, Mtmr3, Ndfip1, Nlgn1, Nnmt, Npas3, Nt5dc3, Ogdhl, Ormdl3, Pacs2, Palm, Pcdh19,
Pde10a, Peli2, Pir, Plag1, Plekhg5, Plscr4, Plxna3, Pnrc2, Ppargc1a, Pkd2, Prune2, Psme2b, Ptgr1, Ptgr3, Ptpn3, Ptprf, Ptprs, Ptx3, Rab32, Rab39b, Rab5b, Rab7b, Ralgds, Rasl11a, Rb1,
Rbpms, Rcor1, Rgs12, Rgs2, Rhoj, Rhou, Zfp36, Rnf181, Rsrp1, Runx1t1, S100pbp, S1pr2, Sash1, Sec14l1, Selenop, Sgpp1, Sh3bp5, Slc49a4, Snx10, Snx2, Snx33, Socs5, Xdh, Sord, Srrm4, Ssc5d,
Stard5, Stk24, Stom, Sun2, Suox, Svil, Taok3, Tenm3, Thbd, Thrb, Thsd7a, Timp3, Tiparp, Tle1, Tle5, Tmem53, Tmem65, Tnr, Tnxb, Trabd2b, Trim35, Trim7, Trp53inp1, Tsc22d3, Tshz1,
Ttc39c, Tubb3, Txndc16, Ube2h, Uckl1, Urgcp, Usf1, Usp17le, Vat1, Vcan, Wfs1, Ypel2, Zeb2, Zfand5, Zfp12, Zfp316, Zfp326, Zfp362, Zfp398, Zfp516, Zfp521, Zfp706, Zmiz1, Zranb1

Down-regulated or lower (250):
Ociad2, Erg28, Slc5a4b, Sez6l2, Sh3bp4, Zfp831, C4bp, Agrn, Lrrk2, Nme3, Klhdc8a, Selp, Dkk3, Samhd1, Tor1b, Rasgrp3, Tnfrsf11b, Fdps, Lyst, Gramd1c, Ergic1, Rgs16, Cyp39a1, Hmgcs1, Cacna1c,
Inhba, Tnnt2, Camk2b, Bpifb1, Jaml, Swap70, Npas4, Slc5a6, Ap1ar, Polr3g, Kirrel1, Cmtm4, Gm18429, Pdcl3, Nme7, Neb, Gmpr, Itga10, Slfn4, Zdhhc3, Foxc1, Dmpk, 2310022B05Rik, Ehd3, Fmod,
Etv1, Rcan2, Rnf113a2, Slc29a2, Srpx2, Slc19a2, Tlcd3a, Hspb7, Dusp1, Lamc2, Skp2, Rnf43, Dhx30, Pclaf, Tmem252, Asap1, Polk, Tiam2, Ddx41, Nxph3, Tnfsf18, Sim2, Myd88, Rxra, Rgs3,
Tasp1, Arhgef5, Fzd6, Mlx, Osbpl6, Mef2c, Smarca1, Myo1c, Gyg1, Ehbp1l1, Msto1, Osbpl3, Slc72a1, Ctxnd1, Pdlim5, Nuak1, Elovl4, Tgfbi, Capza1-ps1, Ell2, Dlk2, Zfp820, Tbx4, Styxl2, Gstm4,
Nrn1, Enpp4, Cdk5r1, Ccdc127, Mtus2, Eif2ak4, Pla1a, Myo1d, Slc43a3, Rdh11, Rab31, Lifr, Nfil3, Elovl6, Dzip1l, Gjb3, Pfkfb4, Cnksr1, Plau, Fgf10, Pxylp1, Dock8, Slc17a5, Sall2, Ptgdr2,
Sgms1, Abcc2, Plaur, Fdft1, Ssxb16, Slc6a17, P2ry14, Synpo, Gpc3, Fancb, Tgm2, Pea15a, Ttc39a, Nwd1, Plce1, Col10a1, Mlh1, Enpp5, Shq1, A4galt, Mapkapk2, Ssxb8, Krt8, Dusp7, Creb3l1,
Schip1, Sema3f, Or52n4, Cdc6, Otogl, Pcna, Slc44a3, Syn2, Etv4, Cdc25a, Cpb1, Cfap43, Gask1b, Ctsk, Zfp961, 1110002E22Rik, Gmds, Cd300lb, Cetn3, Mcm5, Rnf44, Usp20, Pkd1, Mef2d, Atp8b4,
Trim54, Dtwd1, Il2rg, Col5a2, Mrgpra4, Gins3, Abi3bp, Lpcat1, Padi2, Slc6a4, Cd109, Syde2, Cdc42se1, Idi1, Atp10d, Zfp811, Nuak2, Gm5105, Klhl30, Phka1, Gnb4, Fads1, Col6a6, Shc4, Arhgef10l,
Tinagl1, Osbp2, Golga7b, Ampd2, Slc39a7, Oxsr1, Mob3b, Atp1a1, Anxa5, Hipk2, Galnt7, Abca3, Acat2, Lvrn, Dhx32, Clptm1l, Agap2, Perm1, Lrch2, Pxdc1, Tjap1, Egflam, Rasl11b, Hdac9, S100a13,
Azi2, Lig1, Cyp1b1, Cdr2, Atp1b1, Slc16a4, Kcnn4, Dhrs3, Cspg4, Morc1, Col8a1, Cgref1, Apbb2, Fmnl3, Zfp1010, Snta1, Itgb3, Mboat1, Bcar1, Itpripl1, Mlana, Rnf13, Plekhh2, Myh10, Spry1

Study: GSE148178
